Gene set: tanespimycin-505
Species: Homo sapiens
Database: Harmonizome dataset CMAP Signatures of Differentially Expressed Genes for Small Molecules
Set type: small molecule perturbation
Association: gene-small molecule associations by differential expression of gene following small molecule perturbation
Measurement: gene expression by microarray

Increased expression (100):
- ACBD3 (acyl-CoA binding domain containing 3)
- AGTR2 (angiotensin II receptor type 2)
- AHSA1 (activator of HSP90 ATPase activity 1)
- AMT (aminomethyltransferase)
- ANKMY2 (ankyrin repeat and MYND domain containing 2)
- ASNS (asparagine synthetase (glutamine-hydrolyzing))
- ATPAF2 (ATP synthase mitochondrial F1 complex assembly factor 2)
- BAG3 (BAG cochaperone 3)
- BID (BH3 interacting domain death agonist)
- BRF2 (BRF2 general transcription factor IIIB subunit)
- CACYBP (calcyclin binding protein)
- CALB2 (calbindin 2)
- CCN1 (cellular communication network factor 1)
- CCPG1 (cell cycle progression 1)
- CCZ1 (CCZ1 vacuolar protein trafficking and biogenesis associated)
- CDK19 (cyclin dependent kinase 19)
- CEP41 (centrosomal protein 41)
- CHRNA9 (cholinergic receptor nicotinic alpha 9 subunit)
- CINP (cyclin dependent kinase 2 interacting protein)
- CLIC5 (CLIC family member 5)
- CLK1 (CDC like kinase 1)
- COG5 (component of oligomeric golgi complex 5)
- CRBN (cereblon)
- CRYZ (crystallin zeta)
- CTSZ (cathepsin Z)
- DNAJA1 (DnaJ heat shock protein family (Hsp40) member A1)
- DNAJB1 (DnaJ heat shock protein family (Hsp40) member B1)
- DNAJB4 (DnaJ heat shock protein family (Hsp40) member B4)
- DNAJC7 (DnaJ heat shock protein family (Hsp40) member C7)
- EGF (epidermal growth factor)
- FBXO2 (F-box protein 2)
- FOLH1 (folate hydrolase 1)
- FST (follistatin)
- FXR2 (FMR1 autosomal homolog 2)
- GPN1 (GPN-loop GTPase 1)
- GSTCD (glutathione S-transferase C-terminal domain containing)
- HAAO (3-hydroxyanthranilate 3,4-dioxygenase)
- HERPUD1 (homocysteine inducible ER protein with ubiquitin like domain 1)
- HIBCH (3-hydroxyisobutyryl-CoA hydrolase)
- HNRNPD (heterogeneous nuclear ribonucleoprotein D)
- HSPA1A (heat shock protein family A (Hsp70) member 1A)
- HSPA4L (heat shock protein family A (Hsp70) member 4 like)
- HSPB1 (heat shock protein family B (small) member 1)
- HSPH1 (heat shock protein family H (Hsp110) member 1)
- IGHG1 (immunoglobulin heavy constant gamma 1 (G1m marker))
- IL17RC (interleukin 17 receptor C)
- IL2RA (interleukin 2 receptor subunit alpha)
- KIAA0040 (KIAA0040)
- KIR2DS1 (killer cell immunoglobulin like receptor, two Ig domains and short cytoplasmic tail 1)
- KLK6 (kallikrein related peptidase 6)
- KPNB1 (karyopherin subunit beta 1)
- LMAN1 (lectin, mannose binding 1)
- LPP (LIM domain containing preferred translocation partner in lipoma)
- LRIF1 (ligand dependent nuclear receptor interacting factor 1)
- LUZP1 (leucine zipper protein 1)
- LUZP4 (leucine zipper protein 4)
- MAST4 (microtubule associated serine/threonine kinase family member 4)
- MBNL2 (muscleblind like splicing regulator 2)
- MICB (MHC class I polypeptide-related sequence B)
- MMP14 (matrix metallopeptidase 14)
- MST1 (macrophage stimulating 1)
- MSX1 (msh homeobox 1)
- NACA (nascent polypeptide associated complex subunit alpha)
- NADK (NAD kinase)
- NDRG2 (NDRG family member 2)
- NEU3 (neuraminidase 3)
- NFIC (nuclear factor I C)
- NPAT (nuclear protein, coactivator of histone transcription)
- OSBPL1A (oxysterol binding protein like 1A)
- PDE4DIP (phosphodiesterase 4D interacting protein)
- PRB1 (proline rich protein BstNI subfamily 1)
- PRF1 (perforin 1)
- PRKAB1 (protein kinase AMP-activated non-catalytic subunit beta 1)
- PRKCQ (protein kinase C theta)
- PRSS16 (serine protease 16)
- PUS7L (pseudouridine synthase 7 like)
- RBKS (ribokinase)
- RBM4B (RNA binding motif protein 4B)
- RBM5 (RNA binding motif protein 5)
- RFPL2 (ret finger protein like 2)
- RGR (retinal G protein coupled receptor)
- RGS2 (regulator of G protein signaling 2)
- RNGTT (RNA guanylyltransferase and 5'-phosphatase)
- SEC23B (SEC23 homolog B, COPII component)
- SIGMAR1 (sigma receptor chaperone 1)
- SLC33A1 (solute carrier family 33 member 1)
- SLCO2B1 (solute carrier organic anion transporter family member 2B1)
- SSX2IP (SSX family member 2 interacting protein)
- STK25 (serine/threonine kinase 25)
- SYNGR2 (synaptogyrin 2)
- SYT2 (synaptotagmin 2)
- TUBBP5 (tubulin beta pseudogene 5)
- VASP (vasodilator stimulated phosphoprotein)
- WASL (WASP like actin nucleation promoting factor)
- YIPF2 (Yip1 domain family member 2)
- ZC3H7B (zinc finger CCCH-type containing 7B)
- ZNF227 (zinc finger protein 227)
- ZNF419 (zinc finger protein 419)
- ZNF460 (zinc finger protein 460)
- ZNRF4 (zinc and ring finger 4)

Decreased expression (97):
- AAAS (aladin WD repeat nucleoporin)
- ABCG4 (ATP binding cassette subfamily G member 4)
- AHCTF1 (AT-hook containing transcription factor 1)
- ANXA2P3 (annexin A2 pseudogene 3)
- APOC2 (apolipoprotein C2)
- ARHGEF10L (Rho guanine nucleotide exchange factor 10 like)
- ATXN2 (ataxin 2)
- BCL7C (BAF chromatin remodeling complex subunit BCL7C)
- BCL9 (BCL9 transcription coactivator)
- BICRA (BRD4 interacting chromatin remodeling complex associated protein)
- C9orf40 (chromosome 9 open reading frame 40)
- CAMKV (CaM kinase like vesicle associated)
- CCP110 (centriolar coiled-coil protein 110)
- CDKL3 (cyclin dependent kinase like 3)
- CDKN2AIP (CDKN2A interacting protein)
- CHRNB2 (cholinergic receptor nicotinic beta 2 subunit)
- CIDEB (cell death inducing DFFA like effector b)
- CLDN15 (claudin 15)
- CYBRD1 (cytochrome b reductase 1)
- CYP2C19 (cytochrome P450 family 2 subfamily C member 19)
- DLX2 (distal-less homeobox 2)
- EFNA1 (ephrin A1)
- EGR3 (early growth response 3)
- ERN2 (endoplasmic reticulum to nucleus signaling 2)
- EXOSC9 (exosome component 9)
- EYA3 (EYA transcriptional coactivator and phosphatase 3)
- FAAP24 (FA core complex associated protein 24)
- FBRS (fibrosin)
- FJX1 (four-jointed box kinase 1)
- FOLR2 (folate receptor beta)
- FOXRED2 (FAD dependent oxidoreductase domain containing 2)
- GMEB1 (glucocorticoid modulatory element binding protein 1)
- HELLS (helicase, lymphoid specific)
- ID1 (inhibitor of DNA binding 1)
- ID3 (inhibitor of DNA binding 3)
- IER2 (immediate early response 2)
- IER3 (immediate early response 3)
- IFNA7 (interferon alpha 7)
- IGFLR1 (IGF like family receptor 1)
- IRF2BP1 (interferon regulatory factor 2 binding protein 1)
- KIAA0319L (KIAA0319 like)
- KIFC1 (kinesin family member C1)
- KLF10 (KLF transcription factor 10)
- KLF2 (KLF transcription factor 2)
- KLRK1 (killer cell lectin like receptor K1)
- LAMA1 (laminin subunit alpha 1)
- LIMS2 (LIM zinc finger domain containing 2)
- LRP3 (LDL receptor related protein 3)
- MACIR (macrophage immunometabolism regulator)
- MAP3K3 (mitogen-activated protein kinase kinase kinase 3)
- MAPK3 (mitogen-activated protein kinase 3)
- MEX3C (mex-3 RNA binding family member C)
- MTERF4 (mitochondrial transcription termination factor 4)
- MUL1 (mitochondrial E3 ubiquitin protein ligase 1)
- MYBL1 (MYB proto-oncogene like 1)
- MYBPC3 (myosin binding protein C3)
- NCKAP1L (NCK associated protein 1 like)
- NFKBIA (NFKB inhibitor alpha)
- NPDC1 (neural proliferation, differentiation and control 1)
- OR10J1 (olfactory receptor family 10 subfamily J member 1)
- PAGR1 (PAXIP1 associated glutamate rich protein 1)
- PAQR6 (progestin and adipoQ receptor family member 6)
- PF4 (platelet factor 4)
- PHF21A (PHD finger protein 21A)
- PLEKHF1 (pleckstrin homology and FYVE domain containing 1)
- PODXL (podocalyxin like)
- POLA2 (DNA polymerase alpha 2, accessory subunit)
- RAB3A (RAB3A, member RAS oncogene family)
- RAB4B (RAB4B, member RAS oncogene family)
- RFWD3 (ring finger and WD repeat domain 3)
- RND3 (Rho family GTPase 3)
- RNF125 (ring finger protein 125)
- RRP9 (ribosomal RNA processing 9, U3 small nucleolar RNA binding protein)
- RRS1 (regulator of ribosome synthesis 1)
- SEC22A (SEC22 homolog A, vesicle trafficking protein)
- SH2B2 (SH2B adaptor protein 2)
- SLC25A28 (solute carrier family 25 member 28)
- SNAI2 (snail family transcriptional repressor 2)
- SOBP (sine oculis binding protein homolog)
- SOD3 (superoxide dismutase 3)
- SPRY2 (sprouty RTK signaling antagonist 2)
- SPX (spexin hormone)
- STAB2 (stabilin 2)
- STXBP2 (syntaxin binding protein 2)
- SURF2 (surfeit 2)
- TBC1D31 (TBC1 domain family member 31)
- TBP (TATA-box binding protein)
- TMEM8B (transmembrane protein 8B)
- TMPRSS5 (transmembrane serine protease 5)
- TOPORS (TOP1 binding arginine/serine rich protein, E3 ubiquitin ligase)
- TRIM25 (tripartite motif containing 25)
- TRIM8 (tripartite motif containing 8)
- TRPV1 (transient receptor potential cation channel subfamily V member 1)
- TTR (transthyretin)
- UBE2O (ubiquitin conjugating enzyme E2 O)
- ZNF408 (zinc finger protein 408)
- ZXDC (ZXD family zinc finger C)
